Gene list: AC-09-DD24_1uM
Species: Homo sapiens
Database: Harmonizome dataset NIBR DRUG-seq U2OS MoA Box Gene Expression Profiles
Description: Dose=1uM, 2-[2-(2-Bromo-4-methylphenoxy)ethylsulfanyl]pyrimidine, PRKA gene stimulator;AMP-Activated Protein Kinase (AMPK) Activators targeting PRKAA1, PRKAA2, PRKAB1, PRKAB2 (Novartis, 1825716)
Link: https://pubchem.ncbi.nlm.nih.gov/compound/1825716
Set type: drug perturbation
Association: gene-drug perturbation associations by differential expression of gene following drug perturbation
Measurement: gene expression by RNA-seq

Increased expression (1):
FAU

Decreased expression (1):
PHGDH
